Pathway-Level Information Extractor Plier GSE130824 1
Homo sapiens, Enrichr library RNAseq Automatic GEO Signatures Human

Study: GSE130824
Set type: genes differentially expressed between conditions of a GEO RNA-seq study

Up-regulated or higher (250):
MIF ZNF628 AXL THAP7 FBXL15 SRCIN1 CCDC124 PARD6B SDC4 PAGR1 DPP6 ZNF764 HNRNPM MIR1915HG SELENOM SLC25A48 KAT7 MYOG POLR2D KIAA1210 ZNF8 SCRIB ERVMER34-1 MAD1L1 RP11-113I24.1
RAB12 AC002398.9 PEDS1 PEX26 ZNF527 PTRHD1 NOL9 DNPH1 PIAS4 CELF5 GNB1L ZNF593 CEBPZOS PCNX2 NDUFV3 PRRG3 BMPR1B MARVELD2 ZNF557 RNASEH2B LCMT2 HIF3A ZNF622 FBXO46 ZNF575
EMC10 RTN4R DCXR NF2 CADM1 CLPP MRPS16 EMX2 PITX1 GZMM CPEB1 HMGN1P14 CHST12 GABBR2 ZNF302 CTD-2062F14.2 RP11-38O23.4 ZSWIM1 RPSAP48 CTBP1 STAG3L3 MAFF COL6A3 BTBD7P1 BICC1
TRAPPC6A FAM124A SLITRK5 HSPA1B SPN SLX9 PPM1N CELF4 ADAT3 AC012314.5 NEUROD1 FGF18 SYT14 VPS51 PLD3 SUZ12P1 ATAD3A SHOX MZT2A CD7 PDGFA TTC39C METTL2B RPS6KA6 HNRNPA1P54
ZBTB3 AC012314.3 MRPS23 SELENOH SPATA4 PCDHB1 VHL TRIM72 HNRNPA0 EFR3B TIMM50 DCUN1D3 PRCC TMEM204 MLLT3 MYO10 GPM6A ZNF121 UBTFL9 SLC3A2 BCDIN3D PPAN STEEP1 PLCE1 SLC52A2
POMC SOX11 LLNLF-187D8.1 NOVA1 PPIL6 RPP14 ALKBH7 BTBD9 TMEM102 MBD3 RP11-466H18.1 YIF1B GREM1 GRWD1 ECI1 NCALD NPM1P40 KLLN MSX1 MTHFD2P1 AC012314.4 RABAC1 AC006509.7 LIME1 MRPL34
APOOL GDPGP1 PAK3 COX8A GGT6 ARHGEF26 LPAR4 NEUROD2 ENPP1 MZT2B SNAPC2 LINGO3 DPPA4 MRPL57 ZNF101 TIMM29 CACNA1A SPHK2 LMO3 SDC3 SCUBE1 PLEKHA3 NTNG1 IBA57 HSPBP1
GBP1P1 AMFR MRPS12 PTPRCAP GNL3L ZNF688 NOP53 CXCL14 LRRC69 UBE2J2 RPS15 UQCC3 ZNF280B PDE11A RP11-43P5.1 HEPACAM NDUFB11 CCDC198 DDX54 AC012314.2 CRCP GRIN2A ATP5F1D LRAT ZC2HC1C
AC012314.1 RABL6 ZNF70 AC012314.6 FGF8 TRMT2B KCNJ2 CDK2AP2 CDH6 ZNF500 ALKBH5 FGF23 RBM42 PCDHGA10 NEDD4L AC004967.7 CHST5 WDR24 ZNF66 CNNM2 EMP2 KCNJ3 PSG2 CD47 CYP20A1
CPTP CHLSN RP11-93O17.2 CLDN11 MAFK MMACHC PCDH17 VKORC1 ZNF462 SEZ6L2 CCDC85B RP11-217O12.1 BPNT1 NDUFS7 JOSD2 GPR85 NOX4 ELAVL3 AC129492.1 ZNHIT1 ZNF219 SINHCAFP3 EFNA5 PCDH9 ROR1

Down-regulated or lower (250):
KMT5B BSDC1 POU2F2 ORC4 GOLGB1 NECAP1 RBM26 EEF1A1P13 WASHC2C USP15 EEF1A1P8 SMG7 STXBP5 USP48 LIG4 PPP1R14BP3 PNISR USPL1 WDR19 STK35 ZFC3H1 SEC62 NKTR ZBTB26 GLIPR1
FCHSD2 FNBP4 KMT2D KLRC4-KLRK1 EIF5B FAM120A CEP295 ZNF274 CTD-2545G14.7 FTH1P10 LUC7L3 FAM111A EEF1A1P10 TAF7 AHCYL1 DYNC1LI2 USP34 CAMK2G ATG2B ANKRD49 RGP1 FBXO38 ZNF655 OGA COX19
PATL1 WDFY2 ZC3H11A RSRC2 FKBP15 BTK RP11-927P21.5 KDM3A NBPF14 IRAG2 FTH1P11 RCBTB2 GGNBP2 ZMAT1 STX7 RPS3AP26 EEF1A1P22 KHDC4 SRSF1 FRY GAPT WAC EEF1A1P14 APPL2 CCNT2
SENP6 APC BTN2A3P RASA1 RAB11FIP1P1 UHRF2 FAM149B1 EEF1A1P4 SRSF11 NHS DEFA1 SMCHD1 USP4 ATP8A1 WDR5B NFRKB HAUS6 AP003419.11 RP11-1035H13.3 PRICKLE4 RPS3AP5 RNPC3 LYST SETX TAPT1
GIT2 SAP30L WDR35 LGALS8 PNN RAB4B-EGLN2 TBC1D20 ZDHHC17 CALD1 SLC23A2 AREL1 C5orf58 SLC36A1 EPC1 MYO5A REV1 RELCH INTS6L EEF1A1P12 TSC1 ZNF143 TARBP1 KBTBD2 PIAS1 TRIM34
TENM1 GOLGA1 PARP8 MBD4 CELF1 ZNF75D MAN2A2 MBTD1 EEF1A1P19 KDM3B ATOSA CLK1 BICD2 UPF2 CTNND1 TBC1D2B FTH1P23 TAGLN2P1 ZNF182 EEF1A1P16 EEF1A1P5 WDR26 ZSCAN26 STRIP1 RP11-550F7.1
AVL9 LRRC37B SLTM VAV3 TNPO3 SETD2 MTRNR2L13 CHD2 DDX5 DMXL2 PPWD1 ZNF33A KIAA0232 ANKHD1 R3HDM2 ZMYM2 PRKCB ZBTB37 EDRF1 ZNF638 EPM2AIP1 YTHDC2 DCAF5 FUS PRP4K
EXOC1 PCF11 KDM7A RBM25 MKLN1 FAM168A UBXN7 RALGAPB MIA3 CDC42SE1 NOL4L CELF2 BLTP1 RBBP6 OGT ZNF700 PKP4 PWWP2A NBEAL1 ANKRD12 RP13-104F24.1 SPG11 RBM39 PRKAB2 KHNYN
AGTPBP1 DCTN4 PRELID1P1 ZNF230 TAOK3 JSRP1 INTS8 PGM2 AHCTF1 CCDC93 TOPBP1 GSAP BIN2 GPR107 RPL36A-HNRNPH2 UBE4A SF3B1 STIM2 RAMACL EML4 ZSCAN29 RLF EEF1A1P6 KLHL12 BOD1L1
TTC17 ITSN2 RP11-111K18.1 SON UBP1 RP11-408P14.1 TPR VCL EEF1A1P9 DMTF1 RAP1GAP2 KPNA1 DDX17 LCP2 AP1G1 CTD-2370N5.3 SP1 WDR48 PDCD6IP ZNF558 JAK1 FTH1P15 RNF146 MINDY3 FAM8A1
